Organism: Homo sapiens
Source: Enrichr library Diabetes Perturbations GEO 2022
Set type: genes differentially expressed in disease samples or models against controls
Resource: https://appyters.maayanlab.cloud/#/Gene_Expression_T2D_Signatures

Up-regulated or higher (186):
GATA5, DAO, GSTA1, B3GNT7, PPP1R14D, PRKG2, SLA2, SLC44A4, GPA33, TINAG, TREH, CDHR2, SLC26A6, MS4A10, NKX6-3, SPINT1, PTPRR, SV2C, PLS1, GUCY2C, CNBD2, SPAG5, GGT1, SST, NIPAL2,
EPCAM, FAR2, PNPLA3, AGR2, MALL, TM4SF20, PRAP1, CDS1, TRIM31, CISH, CHGA, DAB1, AMN, CDH17, CDX1, EPS8L3, NPC1L1, SLC9A2, MGAT4A, LRRC66, PHGR1, CLRN3, USH1C, CX3CL1, SLC5A11,
VDR, NAALADL1, MYO7B, SLC38A1, CDX2, LDB3, MS4A18, CST6, CTSE, IDH2, MEP1B, FUT4, CHRM3, CIDEC, DEGS2, PLCD3, PRDM1, CLDN15, ALPI, TMEM45B, GDPD2, CEACAM18, ACSS1, CAMK2B, SPINK4,
RBP2, SPINK1, TNNI1, HEPH, FCGBP, LZTS1, PDX1, AOC1, GULP1, VIL1, ELF3, MALRD1, GIPC2, OVOL1, GALNT6, SDCBP2, MYO1A, ZG16, BTNL2, LYPD8, CLDN7, MGST2, SLC15A1, SULT2B1, LRRC19,
FAM3B, AP1M2, PTPRH, SLC6A19, DMBT1, FSD2, TUBAL3, MYRFL, REG4, SLC5A1, REG3G, CYBRD1, MOGAT2, IFNLR1, ADGRG7, CCK, B4GALNT2, PTGES, SLC7A9, ERICH4, RAB25, GRM8, OSBPL10, TMEM253, CALML4,
HNF4G, CEACAM20, SLC5A9, CHGB, NKAPL, TM4SF5, SLC26A3, TMPRSS4, ADA, GIP, AK7, OTOP3, TMEM236, IGSF9, CLDN4, MUC13, SCT, UNC5CL, DPEP1, TNFSF13, MUC2, KRT20, GLOD5, CORO2A, MEP1A,
TRIM5, LGALS2, SLC51A, DNAH8, TFF3, DCST1, SLC13A1, SLC9A3, SLC28A1, GUCA2B, SCIN, OSBP2, SMIM24, CLCA1, KBTBD11, ST14, GAL3ST2, SPIRE2, ACE2, HKDC1, TTC22, CLDN23, MCOLN2, NLRC4, ME3,
CGREF1, GHRL, S100G, KLK1, TMPRSS15, SGPP2, TMC7, LCT, ATP10B, MGAT3, ARG2

Down-regulated or lower (158):
DCDC2B, MAL, IFI44L, KNDC1, TOX3, ATP6V0A4, SGCD, HHIPL2, DLX4, MDK, PPIL6, EGR1, PPP1R3C, SMARCD3, KAZALD1, CTXN1, CXCL1, PPEF1, HOXA3, TRIM6, TLL1, GCNT1, GPR153, COL8A2, ADAMTS10,
HRCT1, ADAMTS4, FAM184A, DDIT4L, ADORA3, HS3ST4, PRRG1, DBNDD1, WHRN, GDF15, RHBDL1, CCDC160, IQSEC3, TEX12, FGF21, MUC1, FLYWCH2, BTG2, JUNB, EOMES, COL8A1, GJA5, DZIP1L, NFKBID, NAT14,
ADRB2, BLK, RAB3C, NR4A1, PLPPR1, GPR12, LTB, ALX4, PLP2, SLC35F1, C7, JUN, CABP4, IL1B, ANGPTL8, NFE2, MAMLD1, GCOM1, SNX22, UGT1A8, NR2F1, SNTG1, TMPRSS11A, SKIDA1, LOX,
MEX3B, RUFY4, PHLDA3, CCDC183, FAM193B, MYBL2, SLC27A3, TEX14, CLEC4D, SPAG1, HSPA1B, PLA2G4B, DNAH11, CCNJL, EFNA1, ADAM33, DDIT3, RGS1, TBC1D10C, MMP16, ADAM8, NGF, SLC25A27, CXCL11, B3GNT9,
RASGRF1, GDPD3, VEPH1, RIMS1, SPN, PIGZ, ANKS6, MYOM2, DUSP6, CHAD, ADNP, GPR37, ARHGAP28, ZFP36, FOS, TACR1, VIT, DACT3, SYNGAP1, GRK4, COL24A1, ELFN1, MSS51, TMEM59L, GUCA1B,
SLAMF6, POFUT3, PSMA8, ACTR3B, CPT1C, LCK, RXFP1, COL9A3, ECSCR, HSPA1A, PABPC4L, TNFSF14, TEAD4, IER2, DSCC1, GRIN2A, DIO3, CD160, MC3R, LRRC10B, UBD, STX1A, RGMA, KIF5C, HOXB2,
GRHL3, MYO1G, ANKRD23, DUSP1, MRGPRF, MC1R, CRB1, YJEFN3

Gene list: GSE128361 Idh2- -Knockout Male Mm Liver
Study: GSE128361
